# HNF4G knockdown 96h MCF7

Organism: Homo sapiens
Source: Enrichr library L1000 Kinase and GPCR Perturbations
Set type: genes differentially expressed after knockdown, knockout, mutation or overexpression of the named gene
Resource: https://clue.io/

Up-regulated or higher (300):
AAGAB, ABCC9, ACAP2, ACOX2, ADAM18, ADAM7, ADAMTS6, ADRB3, AFF3, AGER, AGXT, AKAP8, ALX3, ANGPTL2, ANKRD34C, ANO2, ARFGEF2, ARMH3, ARPIN, ATRX, AVPR1A, B3GALT1, B3GALT5, BLVRA, BMP10,
BRSK2, C12orf43, C5AR2, CALCR, CAMK1G, CCDC134, CCDC177, CCDC85B, CCL11, CCL2, CCT8L2, CFAP46, CHRNA4, CHRNB4, CLDN14, CNBP, CNGB1, CNTN5, COL4A1, COMMD10, COPZ2, CPNE1, CR1, CRHR2, CRTAC1,
CRYBB2, CXCR4, CYP11A1, CYP2A7P1, DCAKD, DEPDC5, DGCR2, DGCR6L, DLGAP2, DOCK6, DOT1L, DPH5, DTNB, DUX4L8, E4F1, EDA, EEA1, EHD4, ELAC2, EPAS1, EPHA5, EPOR, ESPN, ETV3, EXTL1,
F2RL3, FAM90A1, FARS2, FBP2, FBXO41, FETUB, FEZ2, FGF22, FLJ11292, FOXD3, FOXL1, FOXL2, FRAS1, FSCN2, GABRQ, GALR2, GAS8-AS1, GCHFR, GFRA4, GH2, GHSR, GJA5, GJA8, GLI2, GLP2R,
GNRHR, GPATCH8, GPER1, GPR27, GPR32, GPR68, GPR75, GRIN2B, GRK2, GRM1, GSTA3, GUCY2F, H4C1, H4C7, HAP1, HCG4B, HCN4, HCRTR1, HES2, HLA-DRB4, HR44, HRH3, HS6ST1, IBA57, IFNA1,
IFT54, IGF2-AS, IGSF9B, IL26, IL5RA, INE1, ITGAM, IVD, KCNIP1, KCNK13, KCNQ2, KHDC4, KIAA1654, KIF25-AS1, KLHDC10, KLHL1, KRT85, LCOR, LGALS13, LLPH, LOC100130331, LOC220077, LOC92249, LRRN2, LY6G6E,
MAGOH2P, MAP1LC3B, MAPK8IP3, MC2R, MC3R, MIS12, MKRN7P, MLLT1, MLLT10, MLN, MMP17, MMP27, MRPL41, MSH3, MTRF1L, MXD1, MYCNOS, MYH13, MYO3A, MYT1, NBR2, NDUFA6, NEURL1, NEUROD2, NME8,
NMUR1, NOP14-AS1, NOVA2, NPBWR2, NPFF, NR5A1, NTF3, NTN1, NUCB2, NUDT9, OPN1SW, OPRD1, OPRL1, OR10H1, OR10H2, OR2F2, OR2H1, OR2J2, OR51E2, P2RX3, PARP6, PAX8, PCDH12, PCDHGA11, PCDHGC3,
PDE11A, PDPN, PECR, PITPNM3, PIWIL2, PKD1L1-AS1, PKNOX1, PLLP, PLSCR2, POLR1HASP, PPARA, PPP4R4, PPY2P, PRO2964, PRR5L, PTGDR2, PTPN9, PTTG1, PUS3, PXMP2, RAB3B, RAD52, RGS11, RHBDL1, RYR2,
S1PR5, SARDH, SCN10A, SCRT1, SELPLG, SEPTIN7, SH3BP5, SHOX, SLC13A2, SLC22A13, SLC22A17, SLC28A2, SLC2A11, SLC6A11, SLC7A2, SLC8A1, SLC9A3, SLIT1, SLIT3, SMG7-AS1, SNAPC3, SNRNP27, SOX1, SPAG11A, SPAM1,
SPINT3, SPPL2B, SPSB3, SRGAP3, STIMATE, STRN3, SUGP1, SYT17, TACR1, TAS2R13, TAS2R3, TAS2R4, TAS2R7, TBC1D22A, TBC1D30, TECTA, TEX28, TFDP2, THAP7, THPO, THRB, TICAM1, TMEM208, TMEM40, TP53BP1,
TRAF3IP3, TRBV10-2, TREH, TRMT1L, TRMT61A, TSHB, TTC21B, TTC22, TTYH1, TUB, TUBGCP2, UBQLN4, UBXN1, UNC45A, UPK1B, USP34, UTP14A, VAV2, WDR73, XCR1, ZFHX2, ZNF221, ZNF224, ZNF468, ZNF500

Down-regulated or lower (300):
ABCB7, ABI2, ABTB2, ADAM20, ADAP1, ADRA1A, AFG3L2, AGRN, AMBRA1, ANAPC5, ANKEF1, ANKLE2, ANKRD40, ANOS1, APH1B, ARIH2, ARL2, B9D2, BDH1, BIRC5, BTC, BUB1, BUD31, C13ORF41, C1orf159,
C3orf18, C8orf44, CACTIN, CAMK2G, CARM1, CASP8AP2, CBX8, CCDC198, CCDC28A, CCDC28B, CCDC9, CCHCR1, CCND1, CD6, CDC25A, CDC25C, CDC42EP2, CDK2, CDKL1, CDKN2D, CENPI, CEP250, CEP85, CETP, CILK1,
CKAP5, CLCN1, CLCN3, CNTNAP1, COIL, COL4A3, CORO7, COX10, CPAP, CPNE3, CRY2, CSN1S1, CSN2, CST8, CUL4B, CYB561, CYLC1, DBR1, DCLRE1B, DDX23, DDX28, DLGAP1, DMAC2, DMXL1, DNPEP,
DNPH1, DOLK, DPH2, DUS1L, EEF1G, EHD1, EIF3B, EIF4EBP1, ELK1, EMC8, EVPL, EYA2, FAM110D, FAM66D, FAM86B1, FBXO5, FEN1, FLOT2, FOXC2, FOXO3, GABRG3, GAD1, GAS6, GEMIN2, GLB1L2,
GLE1, GNB5, GOLGA7, GPR3, GRAP2, GRIK3, GRM7, GRM8, H2AX, HAUS4, HDAC7, HDGF, HERC3, HIPK3, HJURP, HNF1B, HNRNPA3P1, HOXC11, HSD17B3, HTR1D, IFNAR2, IFT81, IL36G, INPP5E, INTS15,
INTS5, ITGB5, KARS1, KCNC4, KCNMB1, KCTD2, KDM2A, KEAP1, KIAA0408, KIF2C, KIR2DL2, KMT5B, KRT35, KRT38, KRTAP5-9, LALBA, LAP3, LARP4, LARP4B, LBR, LDLRAP1, LGMN, LINC01565, LMNB1, LMNB2,
LOC100507164, LOC100507619, LOC647070, LOC81691, LRFN4, LRP10, LRRC31, LRRC40, LRRC75B, LYSET, MAK16, MAST2, MBD3, MCM6, MED14, MIA2, MICU1, MID1IP1, MLEC, MRE11, MRPS16, MTMR2, MTMR8, MYL12B, MYL4,
NAA80, NCAPH2, NDC1, NDUFAF5, NFKB1, NKRF, NLRP2, NNT, NOL12, NPHP1, NPLOC4, NRDC, NT5C, NUDT7, NUMA1, NUP153, NUP54, NUP85, NUS1P3, OGG1, OLAH, OPRPN, OXA1L, PACC1, PAK6,
PBRM1, PCIF1, PCLAF, PCNA, PDCL, PDIA5, PDK3, PI4KB, PIK3CG, PKMYT1, PLA2G2D, PLK4, POLD3, POLDIP2, PORCN, PRDM5, PRDX1, PREP, PREX2, PSMB6, PSME1, PTBP3, PTPN21, PUS7L, RAE1,
RAMP2, RCE1, RECQL4, REXO2, RFC4, RFC5, RIF1, RNPS1, ROM1, RPL39, RPLP1, RPS27, RPS3, RRP1, S100A13, SAP30, SEMG2, SF3A1, SFMBT1, SHOC2, SIPA1L3, SLC25A40, SLC35C1, SLCO2B1, SLITRK2,
SMARCD1, SMIM8, SMYD5, SNRPD1, SNRPD3, SP3, STAG3L4, STX17, SUV39H1, SYDE1, TAAR5, TAF10, TBC1D10B, TBC1D29P, TCF3, TIA1, TIMELESS, TINF2, TMEM109, TMEM11, TMEM248, TNF, TNFRSF9, TNNI3, TRGV5,
TRIM17, TRMT2A, TRPC1, TRPC4AP, TUBA3C, TUBD1, UFL1, UIMC1, USP21, USP24, USP49, UTP18, VDAC1, VPS4A, VSIG10, WAPL, WDR18, WDR48, WDR77, WDR83OS, WWC2, YIF1B, ZDHHC3, ZNF574, ZWINT
